# Cell-essential genes in Panc 04.03

Organism: Homo sapiens
Source: BioGRID ORCS
Library: Human CRISPR Library v.1.1 (CRISPRn, knockout, Cas9)
Format: Pool, negative selection
Genes scored: 17995
Analysis: BAGEL
Hit criterion: Score.1 (Bayes Factor) > 0.0
Study: Behan FM (2019), PMID 30971826

Genes with a Scaled Bayesian Factor (BF) greater than 0 were identified as fitness genes (hits) for this cell line in this CRISPR screen. The modified BAGEL analysis computed gene-level BFs by the sgRNAs by averaging them instead of summing them. A 5% FDR threshold was used.

Hits (1671):
NEDD8, CSE1L, PSMA7, POLR3A, NARS1, NUDT21, MAD2L1, CLP1, MARS1, NEDD1, RAC1, SS18L2, RACGAP1, YPEL5, EIF4A3, DNM2, DHFR, DHDDS, COPB2, CDC7, CDC27, CDC23, CDC16, YJU2, BCL2L2-PABPN1,
BANF1, ATP6V0C, ATP2A2, ABCE1, YRDC, VCP, UBL5, UBE2I, TYMS, POLR1F, THOC2, TBC1D3F, SRSF3, SRP54, SPC25, SPC24, SNRPG, SNRPF, SNRPE, SNRPD3, SNRPD1, SNRPB2, SNRPA1, SMU1, PRELID3B,
SF3B5, SF3B3, SF3B6, SBDS, SARS1, RUVBL2, RRM1, RPSA, RPS8, RPS7, RPS4X, RPS3, RPS28, RPS23, RPS20, RPS19, RPS15A, RPS15, RPS14, RPS12, RPS11, RPL7, RPL5, RPL37A, RPL34,
RPL32, RPL31, RPL26, RPL23, RPL21, RPL18A, RPL17, RPL15, RPL13, RPL12, RPL11, RPA3, RPA1, RGPD6, RAN, PUF60, PSMB6, PSMB4, PSMB3, PSMB2, PSMA6, PSMA3, PRPF38A, PRPF19, PRELID1,
POLR3B, POLR2B, POLR2A, POLD1, PLK1, NUTF2, NPIPA5, SNU13, NAA50, MED6, MED30, MED20, MED11, MAT2A, LSM5, LSM3, LCE1E, KRAS, KIF11, HNRNPK, HMGCS1, H2BC15, H2BC9, H2BC7, H2BC3,
GMPS, FAU, RPLP0, MFAP1, XAB2, PSMA2, MYC, ELL, EEF2, CKAP5, SEC61A1, SACM1L, GTF2B, CNOT3, RPL30, PAFAH1B1, PSMC4, IGBP1, OGT, EIF1AX, ATP6V1A, ANAPC10, LSM7, PSMC2, RPL3,
RPS21, POLA2, EIF1, POP5, KIF18A, IARS1, ATP6V0D1, SUPT5H, SF3A3, EFTUD2, KIF23, YARS1, ARL2, SKP1, AURKB, RPA2, CCND1, PRPF31, POLR2F, CDT1, ERH, SF3B2, POLR2K, PHAX, WEE1,
RPS16, POLR2G, PLK4, MED14, CTDP1, INTS11, PSMD11, PHF5A, CDK1, SF1, INTS9, PHB2, POLR2C, TSR2, LSM2, RPL6, GTPBP4, NAA38, MED22, TRAPPC3, RAD51, PPP1R11, ANAPC2, DARS1, EIF4A1,
CRNKL1, PSMD2, DBR1, RPL19, KIN, CCT8, PKMYT1, RPL27A, RPL10A, MCM3AP, SFPQ, TICRR, ECD, CCT3, HNRNPL, MDN1, SRSF2, DDX6, SRSF7, IMP3, GINS1, SRSF1, BCAS2, POLR2E, DTL,
VPS28, RPS18, GPKOW, RPL8, PHB1, FAM86B1, SNRNP200, TUBB, RBM14, RPF2, NRF1, UXT, PSMD6, CDC6, ACO2, CHMP2A, DYNC1I2, FERMT1, SF3B4, NCBP1, NUP93, SLU7, NAPA, UBA52, SNW1,
KANSL2, ANKLE2, NOP58, PCNA, TTC1, BIRC5, NUP160, ACTR10, HINFP, IPO13, EFL1, CENPW, CDC37, UFD1, EIF3B, RPL36, PRPF4, RACK1, SART3, TIPARP, RPL7A, MCM2, DDX3X, EPRS1, ESPL1,
PRMT1, SPOUT1, PSMA5, PSMD3, NUP133, GTF2E2, NSF, PPWD1, DYNLRB1, CCT6A, RFC4, RPLP1, TAF1, DDX54, PSMC3, DHX37, RBMX, EIF2B2, U2AF1, MAK16, TOP2A, U2AF2, WDR43, MED12, RPS5,
GSPT1, PTPN23, AARS1, CARS1, MED27, ACTL6A, NIFK, EIF2B3, PCBP1, CTCF, KARS1, CDC20, CDK9, COPB1, RHEB, NCBP2, CCNA2, ZNHIT2, RRN3, KAT8, LTO1, PSMG4, RBM17, USP39, SMC4,
BRF2, SAP30BP, AKIRIN2, NIP7, PPP1R8, RPS27A, EIF2S3, CCNK, GINS4, ANAPC5, RBX1, JUNB, TRAPPC8, CDH1, TSR1, SNRNP25, AQR, SEH1L, EIF3A, ELOC, NUS1, RHOQ, ABCB7, PPP1R12A, TRMT112,
MCM7, QARS1, SEC13, CFAP298, PRPF8, GRB2, CDC26, DDB1, THOC3, TSG101, CTNNB1, SUPT16H, TNPO3, UBA1, ZCCHC9, PPIL2, RPL23A, PSMD12, LSM4, GNL3, ANAPC1, VARS1, SNRPD2, DDX49, NOP56,
CENPK, PCBP2, BYSL, TUBGCP2, PRC1, ALDOA, MTBP, ISCU, SEC61G, CHEK1, CHAF1B, SRP19, EAPP, EXOSC6, TFDP1, PRPF38B, RIC1, SMARCA5, UTP20, FBXO5, DDX56, SNAP23, SOD1, ADSL, RIOK1,
POLR2H, LUC7L3, RPAP1, ARCN1, GPN1, MED4, ALYREF, WDR33, NUP85, WDR26, EGFR, DHX16, SPDL1, CIAO3, SNRNP35, NPAT, TANGO6, AHCTF1, RIOK2, DOCK5, HAUS1, NAT10, MED28, ERCC3, CDC5L,
NUP88, CDC45, EIF2B4, DTYMK, SDAD1, UPF1, EIF3D, SMC5, DIMT1, UBTF, ELOB, ATP6V1B2, RBM25, SMC6, PSMB1, HEATR1, CENPE, BRD4, CPSF3, ARIH1, TXNL4B, INTS2, UBA2, PSMB7, KANSL3,
USPL1, SNRPB, INCENP, COPZ1, RFC5, HCFC1, PPP2CA, ABCF1, TUBG1, RANGAP1, SNAPC4, U2SURP, SNUPN, PDPK1, CAD, PWP2, UBIAD1, PMPCA, SLC7A5, NUP62, TUT1, CDC123, BRAT1, TERF1, MED31,
POP1, H2AC14, UBE2D3, TRPM7, CRKL, WDR70, SCD, HMGCR, ISG20L2, TRNT1, SUMO2, ALG1L1P, TUBGCP4, TOPBP1, TARS1, SDE2, UTP4, DUT, EXOSC3, SNRNP70, PSMG3, RRM2, PDCD7, EIF3F, RPS6,
RPL13A, DDX10, POLR2D, MTREX, NUF2, PSMC6, MPHOSPH10, DAD1, RPL4, NUP155, PRIM1, MED29, LARS1, RPS9, RBBP4, SEM1, VPS25, GGPS1, PRP4K, UROD, ATP6V1C1, LAS1L, COPA, DDOST, BUD31,
TXNL4A, SF3A2, RPL18, PSMD14, EIF3I, ATP6V1G1, ORC6, SNAPC1, PSMD4, DDX21, GTF2E1, RPL14, HAUS6, IPO11, NOL7, INTS5, FARSB, RPL35, CENPM, FARSA, POLR2L, PSMG2, INTS7, POLD3, SMC1A,
RSL24D1, ILF3, SGO1, PLGLB2, RMP64, NDC80, MCM6, CLNS1A, URI1, NOP16, RPP38, POLR2I, SNRNP27, SNAPC3, GPN2, GINS2, CLSPN, PYROXD1, ATP6V1H, RRS1, LTV1, TFIP11, NSA2, SRRT, SYMPK,
COPS5, TARDBP, DDX47, KNL1, CAPZB, IDH3A, TAF6, PRPF40A, ZPR1, PAM16, UBR4, MEPCE, PPP1R2, NSMCE2, RTF2, SIN3A, BUB3, RAB10, CHAF1A, NUP50, NSMCE4A, NKAP, WDR75, DDX20, INTS4,
CHMP6, EIF4G1, ATP6V1E1, FNBP4, EIF5B, RPS13, SKA3, CCT7, KPNB1, TINF2, CLTC, SF3A1, DYNC1H1, PPP1R7, UBE2C, MIS12, PWP1, SRSF11, CRCP, CDK11A, PMPCB, POLR1C, EIF2S1, CDC42, PFDN2,
DR1, PPP2R1A, WARS1, DHX36, MED17, AAMP, AP2S1, RBBP8, NOPCHAP1, RUVBL1, DDX41, NUP214, SCFD1, BMS1, PDRG1, PSMC5, UPF2, SAE1, CCNC, MCM5, PCID2, THOC5, BUD23, H2BC21, YAP1,
NPLOC4, RCL1, PPP1R10, MTOR, GEMIN5, PSMA4, NUP153, TUBGCP3, SENP6, POMP, SUPT4H1, PES1, TTC27, TONSL, LSG1, CCT2, RRP9, CDCA5, YBX1, FSAF1, NRBP1, VCY, ATP1A1, POLR3C, SKA1,
CENPN, AFG3L2, GNL2, PSMD13, GARS1, ARHGEF7, RPAIN, PPP1CB, POLR3E, NOL6, H3C13, PMF1-BGLAP, NSL1, IGF1R, FECH, EXOSC2, DCTN6, POLR3K, RPL27, ALG11, CDK7, KCMF1, INTS12, POP4, BRF1,
UTP11, RHOA, MCM4, UBAP1, UTP15, NUDC, CEP192, TCF7L2, NOL10, WDR3, PTPN11, RRP12, RPL7L1, EIF1AD, RNMT, ORC1, DHX15, NRDE2, EIF3CL, POLE, UBE2H, WDHD1, USP5, TUBGCP5, COPE,
GBF1, METTL14, FAM32A, EIF3E, H2BC4, GTF2F2, RPL36A, EIF2S2, WDR36, EIF4E, TUBA1C, UBB, PSMC1, CPSF2, FBL, RBBP6, GFPT1, NAA15, MASTL, PPP4C, TRIM49D1, PABPN1, FURIN, EIF3C, HDAC3,
PGAM4, NOP14, CWC22, H2AC15, SCAF1, POLR3H, TSLIG1, DDX18, VDAC1, ZNF207, CHERP, LIMS3, TRAPPC2, H2BC11, CDC73, DDX39B, DHFR2, TOP1, SLC39A7, FNTA, RRP1, PSMA1, ELP4, BRIX1, PPIL4,
TBCD, MZT1, TLK2, RNPS1, EXOC3, TGS1, SNAPC2, NCAPG, POLA1, TBCB, ZNF830, H2AC16, POLE2, ATP6V1D, ANAPC4, SAP18, TPR, EXOSC7, H2BC13, USP7, NVL, PDS5A, RABGGTB, PAK1IP1, ABT1,
CSNK2B, XRCC6, DDX51, DHX33, RPLP2, INO80, GABPA, MED19, CDC40, RFC3, INTS3, EFR3A, USP36, DHX8, HSP90B1, RSL1D1, MAEA, MED26, TAF1B, PREB, NFYB, BTAF1, CCT5, WDR82, DCTN2,
DONSON, ELAC2, RRP7A, RNF4, PPP1CA, ZBTB35, POLR1B, GTF2A2, SUGP1, RNF113A, RARS1, NUP98, PISD, SBNO1, NMD3, NOP10, DCTN3, MYH9, IK, HAUS7, TGIF1, DDX42, TP53RK, PNN, NFYC,
ACTR2, RPS10, LCE1A, TAF12, 729574, TIMELESS, PGD, GOLGA6A, METTL16, RPP14, HAPLN2, PDCD11, HAUS5, NDE1, PABPC1, POLR3F, RPP30, RPS25, RPL38, SDHC, DEXI, RNGTT, MMS22L, TFRC, NUP205,
PGGT1B, NUDT4, UBE2M, TAF7, SUPT6H, TRAPPC5, SF3B1, MVK, CENPC, HYPK, TCEAL7, RPS2, EIF6, INTS1, PSMD1, CENATAC, MCRS1, NOL9, DMAP1, ACTB, KRTAP5-6, MYBBP1A, EIF5, RNF20, ESS2,
UMPS, CENPT, NASP, CTNNBL1, LCE1F, TPT1, RBM19, TAF10, PFDN6, THOC1, HAUS3, SART1, NOB1, RPL28, SETD1A, CACTIN, RPF1, RPL35A, ING3, TIPIN, KRTAP4-2, ICE1, DCTN5, GPN3, EXOSC4,
KRTAP5-10, SEC16A, CSTF3, CYB5R4, RPS24, PFAS, PLRG1, PRPF18, NXF2, PRPF6, MAX, PSMD7, NUCLEOLIN, PAF1, GTF2H1, CDK4, TUBGCP6, ENY2, KRTAP4-11, SMNDC1, TEX10, RAE1, PSMD8, CHCHD4, CENPI,
ZNF407, NOL8, HUWE1, SRFBP1, PSMG1, USP17L5, POTEM, RPTOR, BDP1, EXOSC5, TTK, ESCO2, PGAM1, TBL1XR1, IMPDH2, ATP6AP2, IGLON5, DDX24, ERCC2, ILK, EDC4, NUP43, CEP85, SRPRA, LYRM7,
NSMCE3, LCE3D, TMEM183A, GNL3L, SIGLEC11, UTP6, DDX11, ECT2, SLC7A6OS, GGTLC2, CTR9, TRAPPC1, CCDC86, GRPEL1, ATRIP, VHL, RBM42, FOSL1, STRAP, RRP15, RNPC3, BUD13, RABL2A, ZC3H8, SLC38A2,
POP7, PPIA, INTS8, DHX9, LSM11, PAXBP1, UBE2S, HNRNPC, SMC2, LIN52, DPH3, MICOS10, RAD17, CRCT1, RBMX2, MED24, WDR77, GUK1, ADSS2, TRRAP, KRR1, WDR5, WNK1, MED18, VPS53,
SASS6, MED9, RPL22, EIF5A, ELP6, BORA, AATF, PSMB5, NAA10, LIMS1, ZBTB17, TLK1, TOMM40, TRAPPC11, MCPH1, COXFA4, EAF1, POLR1A, PDCL, EIF2B5, MAGOH, HNRNPM, UBE2L3, TEAD1, SSX2,
GTF2F1, ZFP36L1, YKT6, HAUS2, MCM3, DGCR8, CHORDC1, CDCA8, FTSJ3, OSGEP, FCGR1A, DDX46, LGALS9, XRN2, DNAJC17, H3C14, RPAP2, PRR13, EMC7, CCDC174, YAE1, MAP3K2, MAGOHB, SPTLC2, ILF2,
STX4, TTC7A, GRWD1, ARPC3, DHX38, DBF4, WDR18, SNRPC, CCT4, DNTTIP2, DDX52, HAUS4, NCAPH2, ATP6V1F, RTF1, BUB1B, DROSHA, WDR73, SRBD1, ARL4A, SLC9B1, KRTAP5-11, NADK, WBP11, HMGA1,
EXOSC8, GTF3C1, MED21, PTBP1, POLD2, SKA2, UBC, NOTCH2NLA, IPO7, CNOT1, USP8, PMF1, NOL11, SMG1, RALBP1, RFC2, DKC1, ARGLU1, CPSF4, EBNA1BP2, SSRP1, DSN1, TXN, RAMAC, TLN1,
TUBA1B, TIMM44, ANLN, GMPPB, EXOC5, NOP53, AMD1, SLC7A1, IMP4, NOL12, ZNF335, PKN2, LCE2D, WDR12, PRPF3, SRC, COPS6, NCKAP1, SPRTN, GML, HSPE1-MOB4, ARPC4, CDC25B, CYFIP1, GEMIN7,
NOC4L, TMSB15A, AURKA, ZNG1A, MED1, KRT86, GEMIN8, MCM10, SFSWAP, ATXN10, ELP3, SMC3, TRIAP1, LONP1, KAT7, BOP1, MED10, CCAR1, RAB6A, KIF14, PIP5K1A, FKBP3, NUBP1, NOC2L, TBCC,
CTPS1, EXOC2, DNAJC8, DDX27, RPN2, SETD2, PCYT1A, USP37, DDX23, CSTA, PRPF39, RPP40, LDHA, MPRIP, LLPH, STX18, EXOSC9, GINS3, ORC4, ZFX, NSMCE1, PRAMEF5, UQCRH, PCF11, AKIRIN1,
UTP25, NLE1, NUMA1, MTHFD1, DUXA, GTF2A1, MED8, ZNF574, CIAPIN1, SNRNP48, ZNF730, SURF6, XRCC5, GLE1, INTS6, FCF1, ACTG1, PIK3C3, VPS18, NFE2L3, EZR, RBMXL1, HNRNPU, PTMA, TOP3A,
MRPS21, DENR, HGS, ISY1, NRBF2, XRCC3, CELSR2, XPO1, SRP9, LSM6, BAP1, NGDN, TTF1, H2AC17, TMA16, CMTR1, CCDC59, SYF2, COPS2, OTOP1, POTEJ, HLA-A, WASF2, DPPA3, PKM,
WDR48, BCCIP, SLC25A38, ATP6V0B, UXS1, SLC25A3, SSU72, VPS54, RPAP3, NFYA, VCX2, CSNK1A1, CEBPZ, URB1, KRTAP9-4, ZBTB7A, NUP107, NDUFB3, STT3A, SSB, ANAPC11, PDCL2, KLF3, SPDYE1, CXADR,
EMC3, TTC19, SPIN2A, XCL1, TCOF1, AKR1B15, TIMM13, PRMT5, PELO, GEMIN4, TAF5, ELP2, ITGA3, ZNF486, TTI1, NUP54, SINHCAF, RBM39, INTS10, HNF1B, TUBB4B, PSENEN, RSU1, PGK1, UBE2N,
IRF2BP2, HARS1, HSPA5, DDX1, AP1S2, TAF1C, MAU2, ELP1, USP10, NHP2, GGNBP2, PRAMEF6, EIF3M, ODF1, ESF1, IL18, C3orf38, HNRNPH1, EGR2, EIF3G, METTL15, SLC39A10, HEXIM1, PIK3CA, CPSF6,
PRKACA, PRDX3, RANBP2, TAF1D, TFEC, KRT83, CTU1, PCDHA8, ARMC7, BCAP29, ZNG1C, NHLRC2, ZC3H13, LCE5A, ITGB1, WDR7, H2BC8, EIF5AL1, AFG2B, NUFIP1, RBM10, CCNH, ACTR6, BUB1, SDHB,
ACAP2, TPI1, CSDE1, SCGB1C1, MED7, EIF3J, COPS8, SPANXA2, CPSF1, ATP5MG, TUBG2, EBPL, FAM91A1, FAM168A, KRTAP5-1, MLST8, RRAGC, MAGED4, H2AC6, SRCAP, POLR2M, CNOT6L, C5orf15, NDUFB9, UBA6,
BPTF, MED16, RAD21, MT1E, VPS16, SNAPIN, H2AB1, TBC1D10C, HSBP1, HAUS8, MRPL34, BCAR1, C6orf89, GOSR2, ANGPTL3, GET1, EEF1B2, RFC1, PPRC1, MIX23, SUDS3, PPP4R2, COG3, DLG5, DSCR4,
CNPY2, WBP1, UQCR11, TMA7, RFPL4A, RAP1B, PELP1, NCAPH, RINT1, H2BC5, TSEN2, FUBP1, KAT6A, FDX2, PFN1, TSC22D2, RGP1, UTP18, SPCS3, SEC24B, IDI1, SRF, BRPF1, GAK, APH1A,
IFITM3, LIMS4, H2AJ, DRD5, CBLL1, RAP1A, WTAP, ASF1A, DMRTC1, HIRA, SP3, RABGGTA, MMGT1, PRB1, GEMIN2, ARF1, KRTAP21-1, PDCL3, CACYBP, GLTP, H3-4, RBM18, FCER1A, KAT5, VIRMA,
MGAT1, ZZZ3, NISCH, SHOC2, TOMM22, OSBP, SLMAP, RBM22, SCAP, PCNP, TUBA3D, URB2, NCSTN, ACTR1A, BACC1, BRD2, KRT8, HSPE1, FOXM1, UBE2NL, SRSF6, NDUFC2-KCTD14, DDX5, RBM8A, FBXW10B,
XRN1, RPN1, RRP36, NT5C3A, WDR1, JMJD6, NCAPD3, SHC1, KIF4A, ZNF559, SPAG5, ACTR3, GABPB1, FBXW11, EXTL2, H2BC6, AKTIP, WBP4, TGFBR3, TRAF7, ANKFY1, NIPBL, LYRM4, TCERG1, AK6,
PIK3CB, PIAS1, RAPGEF1, CDK12, PRCC, ZNF705D, H2AZ1, BMPR1A, CCDC107, HBS1L, GPS1, FAM185A, VTI1B, MARK2, CHURC1, FPGS, BBS5, SCARF1, POLR1G, ATP5MF, RBSN, TPTE, FGFR1OP2, G3BP1, BZW1,
PARD6B, RSPH9, RAD51C, PPIE, TCP1, VN1R1, YEATS4, MRPL17, BAK1, ZNF91, TRMT5, GTF3C2, NELFB, PLA2G10, LAGE3, GIGYF2, SLF2, CIAO2B, EEF1G, SPTLC1, SSR2, HNRNPF, SP1, PPP6C, H4C16,
METAP2, SUZ12, ENDOG, SLC35A2, SPRR2G, MATR3, RNF114, CARM1, SNRNP40, MAFF, E2F1, KANSL1, CPD, TAF13, VPS35, CETN3, FNTB, MYO1G, NELFE, MRTO4, GAB4, SREK1IP1, POC1A, CUL1, MAP4K3,
GTF3A, GTF2H2C, C1orf87, AFG2A, EIF1AY, PUS7, CASTOR3P, NUP58, H3-3B, SLC35A3, KIFBP, PDC, RANBP1, PARN, LRRC37A3, PRR3, COX20, TIGD1, MAPK1, ZCWPW2, EHMT2, TNPO1, CHD4, LSM10, ULBP2,
ZNF284, ANKRD17, DDX59, SFTA2, H3C1, SMS, PPP1R14B, RNASEK, CERS2, DNAJA1, NCAPG2, RSRC2, SCYL1, ERI1, RPS29, KTI12, POLR3D, IL36R, UGT2A3, TTC9C, TADA2A, UBA5, FAM120A2P, SMG6, ZFC3H1,
RRAGA, POU5F1, HDGFL2, UBE2V1, FIS1, MMACHC, RBM47, LST1, XPOT, EP400, NSUN7, PA2G4, TAP1, DNAJB4, GAR1, HMGB3, YWHAE, SYS1, HIGD2A, MTIF2, SMG5, UPK3BL1, CCNT2, EIF4B, CENPL,
PPP2R5C, HIKESHI, CSNK2A1, SLC44A5, NOM1, RBBP5, NAMPT, ZBTB2, SERINC4, CNOT2, IPO5, TWF1, PPP2R2A, ZNF273, CCNB1, H2AC4, PFDN1, PLEKHG3, KCNJ9, KRTAP4-7, KRTAP5-5

Cells: Panc 04.03 (Cancer Cell Line)
Setup: Timecourse, 14 Days
Phenotype: cell proliferation
